Organism: Homo sapiens
Source: Enrichr library Diabetes Perturbations GEO 2022
Set type: genes differentially expressed in disease samples or models against controls
Resource: https://appyters.maayanlab.cloud/#/Gene_Expression_T2D_Signatures

Up-regulated or higher (159):
C3, TLR5, CRACR2A, CPT1B, GBP2, CCNF, ZRANB3, TDRKH, ABCB6, ACY1, TAL1, GBX1, MTFP1, DPH7, ANKRD55, MMP8, ATPAF1, CD28, ST6GALNAC1, PLA2G4C, AK1, ASB10, CXCL14, SCARA3, PLEKHG5,
RAC3, UGT1A1, DHFR, CHRM3, LRRC47, FXYD2, HPSE, MFAP3L, APOC1, ITGAD, CST7, DDX43, TM4SF19, CLU, CDCA7L, CHMP6, SLC5A1, ITLN1, MB21D2, ST6GALNAC2, ALKBH4, MRPS27, CDKN3, ARHGEF4, EXO5,
CD8A, KBTBD3, DEPDC7, LRRK2, ATG4A, ADAMDEC1, RHO, ANGPTL4, IL1RN, FGGY, GPNMB, MAD2L1BP, PIDD1, CD300C, PSTPIP2, CLDN2, TMOD4, POFUT3, PGLYRP1, ACTR6, CLEC4E, CXCR3, MEFV, OMG, NPRL2,
SRL, COX7A1, CACNA1A, GALK1, GRWD1, WBP1, ACSL3, LHPP, FER1L5, RPAP3, B3GNT7, GYPC, FAP, MYB, ANGPTL3, COMMD5, CEP55, NEK4, ZIK1, ANKRD63, DUSP9, SARDH, KCTD19, P2RX5, PGAM2,
METTL15, NUP107, NDUFAF5, SPATA2L, TAMM41, NME4, NECTIN2, NUPR1, DSEL, DCTD, NDUFAF1, KLHDC1, CRTAP, ZDHHC23, ANKRD1, COL17A1, ETAA1, POLR2D, RGS18, SLC4A11, ASS1, CXCL9, GINS3, JRK, UGT1A8,
SLCO4A1, PZP, TREM1, OBSCN, RPGR, TTK, TNFSF13, MID1, SMARCD3, PIANP, EEPD1, AMACR, PROCR, THUMPD2, ANGPT4, SLC33A2, CDON, PYGL, ZDHHC24, ADCY3, IL23A, RGS12, MUTYH, METTL18, AHNAK2,
IFNLR1, HTRA3, TIMD4, CEP78, CD300LB, RPP38, NR1H3, SLC25A14, PLCE1

Gene set: GSE100067 B6g7 Mm IsletMacrophages
Study: GSE100067
